DNAJC9
Homo sapiens, Harmonizome dataset CM4AI KOLF21J CRISPRi Gene Perturbation Atlas

DnaJ (Hsp40) homolog, subfamily C, member 9.  (NCBI Entrez Gene Database, 23234)

Set type: gene perturbation
Association: gene-gene perturbation associations by differential expression of gene A following perturbation of gene B
Measurement: gene expression by RNA-seq

Increased expression (261):
ROBO4, FOXR1, LYVE1, OLIG1, SSTR3, NUGGC, GPR22, SERF1B, UNC45B, ADGB, CXCL1, ARSI, WT1, VSTM2B, DUSP10, CELF6, TRIM15, TSGA13, PCDHB7, SLC35G6, NOXO1, TM4SF1, DEGS2, IQCJ, SLC25A45,
FCGBP, HAS1, CACNG1, MRC1, GALR3, ACY3, CHRNB4, MYL7, HIC1, EMCN, GPT, IRX3, IRX4, MS4A12, MUC22, SPINK14, IDUA, OR1L6, MS4A15, RGPD6, PARP10, CELA1, CPB1, TTLL9, MEIKIN,
SPDYE11, EXOC1L, NPIPA8, GGN, DUSP13B, CYP21A2, DUSP9, C9orf43, LMNTD2, TMPRSS4, IGSF22, TTR, GATA2, PRDM6, NDP, SDR16C5, PCDHGA9, VSIR, FYB1, H3C13, RHEX, TMEM238L, IQCN, ACP4, CBY2,
SPACDR, SPATA46, CABCOCO1, SPACA9, MATCAP2, DLK1, FAM133A, LIX1, AMBP, ITK, PANX3, IRF8, PCDHB11, USH1G, ACR, GPR75, RNF17, UPK3B, ANXA13, C10orf67, MIP, PXDC1, COX8C, GPR83, PNPLA1,
PLEK2, ADPRH, SAA1, ATP2B3, OVOL1, NPFF, INSRR, WDR87, PCDHGA3, GAGE10, CLIC5, CISH, LYG2, IDI2, CRYBB2, ZNF547, GPR68, CD27, GAL3ST2, FCN3, RORC, CMTM5, ERMN, FNDC9, LGALS12,
NPPA, MYH7B, GOLGA6A, VAV1, C8orf89, CD248, GABRR2, PPP1R14C, SSC5D, RANBP3L, SERPINA5, ENTPD8, FBXO47, HCLS1, DMRT1, F2RL2, SERINC4, TPPP2, SLC17A8, LY96, HTR1E, EPHA10, VMAC, HSPB2, FAM151A,
LAMB4, GRAPL, HPGDS, CPA2, FGF10, RNF222, CARNS1, KCNA5, ADAT3, GBX1, LRRC26, RP1, CDCP2, SHBG, DRC7, PPP1R3G, EOMES, OR10G3, PPP1R27, PLA2G2C, TBC1D28, KLHDC1, DNAJC22, RASA4, ECM1,
AGR2, FOSB, ANKRD33, GPR150, LPAR6, MAGEB17, EPX, AMER2, NEK8, CHST13, TMEM163, AHI1, NME1, CHRNA10, BAIAP3, PAQR6, CALY, REEP1, EBF4, TRPV2, SEMA4F, UPB1, C3orf18, DDX17, ABCF3,
BEND3, SIGLEC10, ZNF583, OSCP1, TIA1, RRAS2, PRR5L, INTU, SKAP1, HJURP, MTRES1, VENTX, ENTREP2, KIAA1671, PRMT8, CCDC184, SLC25A4, GTPBP4, ADGRV1, TMEM45A, PUF60, CC2D1B, PKIG, C2orf42, KCNQ3,
PPL, RPUSD4, AIDA, ST3GAL1, LARP1B, XPNPEP1, ZNF862, TENM3, PAPSS2, HSPD1, CCDC174, SEL1L, ZFYVE1, NMNAT1, PATZ1, TMEM54, ZNF879, PIGBOS1, LARGE1, TMEM14B, DENND1C, FREM1, RICTOR, MCM9, IFT20,
BAIAP2L2, RHOQ, RPS27L, C1orf56, RNF150, ZNF771, SUPV3L1, SMIM10L1, PWWP2B, C1orf216, CNPY2

Decreased expression (122):
FAM156A, C11orf52, STOML1, SOX7, ACTRT3, RFX5, CFAP221, RNF212B, DGAT2, DNAJC9, DKK2, CEP19, SERF1A, LAG3, CCDC63, CHD5, RNF39, VWC2L, CFAP53, LHX6, CNTN2, PVALEF, LILRB3, PKP3, TAFA3,
ZNF527, FMO1, PLCZ1, ACTA1, BBS5, IRF4, GDA, PPP2R5B, FAM3D, ENPP6, LURAP1L, OR52A5, NXPH3, CD80, PKLR, GRK7, PCDH20, PCDHGB1, C1orf202, APBB3, PCDHA13, COL11A2, XIRP2, RPGRIP1, LSMEM1,
C2orf69, ATG3, PURB, MATN3, NODAL, MCTP2, LRRC51, RSPO2, PFKL, SLC6A16, ATAD5, CPAMD8, BCS1L, EIF4E3, KLC2, ZNF585A, HEXA, ZGRF1, OSBPL9, MPPED2, DNAI3, TEAD3, SRSF6, MYH10, GPR82,
DCLK2, PLPPR4, CREBBP, ADGRF3, TMEM165, PARD6B, EXOC3L2, MAP6D1, NLRC5, PHF6, TTLL10, RWDD3, OR52A1, P3H4, ABI3BP, R3HCC1L, CCDC177, MGAT4A, FAM43A, LRP2, GLIPR1L1, KREMEN2, CASC3, HSD17B4, ZNF737,
IL17RD, YRDC, ZNF624, CTDSP2, TNN, RBFOX1, SV2A, ARL4C, TMUB1, GJB7, OLFM1, PUS1, MRPL36, COG2, ARHGEF19, NBPF1, PPP2R2A, SSBP4, GORASP1, SLC22A2, SORD, PBX1
